Gene list: GSK-1838705A
Species: Homo sapiens
Database: Enrichr library LINCS L1000 Chem Pert Consensus Sigs
Set type: genes differentially expressed after treatment with a drug or compound
Resource: https://maayanlab.cloud/sigcom-lincs/#/Download

Up-regulated or higher (246):
PRKX, PTPN6, KCNK1, HILPDA, DPYSL2, QPCT, IRS2, RASSF4, TCIM, PCNA, SLC39A8, NSDHL, CTSK, SLC35F2, MCUB, PRSS8, MSMO1, TIMM13, TMEM70, PIP5K1B, RAB15, GPRC5A, DHCR24, MRPL12, EFHD2,
CREB1, LUM, TMEM165, HLA-DQB1, INSIG1, CXCL10, SGK1, NFE2L3, FKBP5, FUCA1, FARSA, MAGEA6, CBFB, FXYD3, S100P, FZD7, CORO1C, IL32, SERPINA1, CILP, HMGCR, SLC5A6, PDAP1, RAB14, SPINT2,
MT1G, TLR4, KRT7, CCR1, MMP9, TNIK, RGS2, PEA15, MT1H, CAMK2N1, RAD23B, UBE2S, SAP30, SYNE2, KCNN4, FZD5, MXRA7, MAGEA12, MT2A, GLUL, BIK, BMP2K, FOXN3, MB, PLBD1,
HPRT1, PLIN2, CFLAR, MARCKSL1, KMO, SLC26A3, PUM2, SLC19A2, KLF9, FAM3C, LYZ, CXCL9, NUSAP1, TNS3, SFTPB, SLC31A2, NRGN, GSPT2, CLEC7A, RAB5C, SQLE, EGR1, SPTSSA, MNDA, PLCB4,
EREG, WTAP, NAV2, GK, DSE, ATP2A3, HMGA2, SC5D, STK39, EGR2, MAGEA4, TFAP2C, ATP13A3, RRS1, STAR, COL10A1, TPM4, AURKB, SCAMP1, CTSB, RBM47, TIMM17B, SFRP1, CXCL13, HACD1,
EIF5A, CKS2, ENPP2, DERA, ADGRE2, ACP5, HMGCS1, SLC25A13, AASDHPPT, CAB39, MEX3D, NCF2, TLE4, IDI1, SLC16A1, NAMPT, PRMT1, SOCS1, PKM, SNX5, YWHAE, NCOA1, TOP1, ITGA6, PGAM1,
GALNT6, LY6E, PLA2G7, TGFB1, SLC6A8, SLCO4A1, AREG, TMEM158, STMN1, PGGHG, CCNB1, DUSP5, JCHAIN, LARP4, GPNMB, CDC20, NETO2, TPI1, DUSP6, HMGB3, PHLDA1, TSPAN13, CITED2, DNAJA3, FADS2,
HAMP, HNRNPR, DHCR7, IL6ST, DYNLT3, PSMD8, SIK1, ATF1, MAN2A1, CEP55, PHACTR2, PDK4, SNRPB, CEACAM6, VAMP8, KIF11, ADAMDEC1, ACAT2, ELMO1, ZMIZ1, NPL, RIN2, RGS13, SUB1, SCD,
SRSF1, CTSH, SET, HK2, HHEX, NADK, RNF128, CHST2, TBC1D9, DLGAP5, RRM2, CHP1, LYPLA1, C1QA, SRD5A1, GALNT7, BCAP31, CHIC2, CST1, MAPK6, CHI3L1, SDC4, PAFAH1B1, CSF2RB, PLAC8,
DKC1, ACTN1, BIRC3, STXBP2, CD9, SPRY2, PTER, MAGEA3, MAF, LBH, NLRP2, CYBB, FGL2, OSBPL11, ATP6V1B2, SIRT1, CCNA2, C1QB, ZBTB18, CYP51A1, PUS7

Down-regulated or lower (241):
ABCB1, ABCG2, ABLIM1, ACTA2, ADH5, AGT, AGTR1, AK1, AKR1B10, AKR1C1, AKR1C2, AKR1C3, ANKRD11, ANXA1, AQP3, ARHGAP29, ARMCX2, ARMCX6, ASRGL1, ASS1, ATF3, ATF4, ATP5MC2, BBS4, BDH2,
BEX3, BIN1, BPHL, BSCL2, BTN3A1, BTN3A3, C3, CA12, CAMLG, CASP1, CAVIN3, CCNG1, CDH6, CDKN1A, CEP57, CETN3, CFB, CFH, CHAC1, CLEC11A, CLEC3B, CLGN, CLNS1A, CLU, COMMD9,
COPZ2, CRABP1, CREB3L1, CSNK2A2, CSRP1, CSRP2, CTSD, CXADR, CXCL14, CXCL8, DDIT3, DDR2, DDX3Y, DEFB1, DEPTOR, DNAJB1, DNALI1, DOK5, ECI2, EEF1D, EFHC1, EIF1AY, EIF2D, EIF3F, EIF3H,
EMX2, ENPP4, EPHX1, FCGBP, FKBP11, FOXC1, FXR1, GADD45A, GAS6, GDF15, GNAI1, GOLGA8H, GPM6B, GPX7, GRB7, GRIA2, GSDMB, GSTK1, HBB, HIBCH, HIGD2A, HLTF, HMOX1, HOXB7, HSPA12A,
HSPA1A, IDH1, IFI27, IFI44, IFITM2, IFITM3, IFRD1, IFT20, IGFBP6, IL11RA, INSM1, ITM2A, ITM2C, JAG1, KDELR3, KDM5D, KIF1A, KRT1, KRT10, KRT13, KRT14, LARP6, LETMD1, LGALS3BP, LGR5,
LPAR1, LRRN3, LY6D, LYPD1, LYRM4, LZTS3, MAL, MAP2K6, MATN2, MECOM, MEIS1, MNS1, MORC4, MPDZ, MPPED2, MSX1, MUC16, NAV3, NCAN, NDUFS8, NDUFV1, NES, NID2, NME5, NME7,
NOL3, NQO1, NQO2, NSA2, NUCB2, OGDHL, OLFM1, OLFML3, OXA1L, P4HA2, PAMR1, PAPSS2, PCCB, PCDH9, PCOLCE, PECR, PENK, PERP, PFDN5, PHGDH, PI3, PIR, PLCE1, PLPPR4, PMAIP1,
PODXL, PPIC, PRPH, PRSS21, PSMB8, PTN, PTPRK, PTPRN2, RBP4, RELN, RFNG, RGCC, RGS4, RIPK2, RTN3, S100A2, S100A6, S100A7, SCG2, SCGB2A1, SCRG1, SEC62, SEL1L3, SERPINB1, SERPINB4,
SERPINB6, SERPINH1, SEZ6L2, SFN, SIX2, SLC1A4, SLC4A4, SLC7A11, SLPI, SNAP25, SNX7, SPATA20, SPINK1, SPON1, SSR1, SST, STMN2, STN1, TDO2, TFF3, TGFBI, TIMP4, TMEM255A, TOB1, TRIM68,
TSPAN3, TTC3, TUBB2A, TUBB2B, TWIST1, TXNL4B, TYR, UCHL1, UFD1, UQCRC2, WFDC1, YPEL5, ZFHX4, ZIC1, ZNF277, ZNF423
